BRD-K50000283_PHA-767491_A375_24_h_1.11_um
Homo sapiens, Harmonizome dataset LINCS L1000 CMAP Signatures of Differentially Expressed Genes for Small Molecules

Set type: small molecule perturbation
Association: gene-small molecule associations by differential expression of gene following small molecule perturbation
Measurement: gene expression by L1000 assay

Increased expression (64):
1060P11.3, ABAT, ACKR3, AGT, ALDOC, ANGPTL2, ASCL1, ASS1, ATP1A2, BAALC, BEX1, CFB, CHGB, CHL1, CLCA4, CLIP3, DCN, DHDDS, DNAJC12, DNTT, EEF1A2, EMP1, GPM6B, GREB1, IDH2,
IL13RA1, IVNS1ABP, KIF5C, LOC100505650, LTBP1, MAN1A1, MAOA, MMP12, MXRA5, NCAM1, NGRN, NRCAM, PCP4, PDIA5, PRR7, PTP4A3, PXMP2, RBP1, RCBTB2, RET, RHOBTB3, SLC26A2, SORD, SOX4, SPINK1,
SPON1, SPON2, SQLE, SST, STC1, STMN2, STS, TAPBPL, TM9SF3, TST, TUBB2A, VCAN, ZKSCAN1, ZNF423

Decreased expression (42):
- ACTR2 (actin related protein 2)
- AMIGO2 (adhesion molecule with Ig like domain 2)
- ANXA3 (annexin A3)
- ANXA5 (annexin A5)
- APOE (apolipoprotein E)
- BACE2 (beta-secretase 2)
- BASP1 (brain abundant membrane attached signal protein 1)
- C1orf116 (chromosome 1 open reading frame 116)
- CEMIP2 (cell migration inducing hyaluronidase 2)
- CNN3 (calponin 3)
- COL4A3 (collagen type IV alpha 3 chain)
- CST7 (cystatin F)
- CYP4B1 (cytochrome P450 family 4 subfamily B member 1)
- DDX3Y (DEAD-box helicase 3 Y-linked)
- DNAJB6 (DnaJ heat shock protein family (Hsp40) member B6)
- EFNB2 (ephrin B2)
- EIF1AY (eukaryotic translation initiation factor 1A Y-linked)
- EZR (ezrin)
- GABRE (gamma-aminobutyric acid type A receptor subunit epsilon)
- GNG11 (G protein subunit gamma 11)
- HDGFL3 (HDGF like 3)
- HOXC6 (homeobox C6)
- KRT17 (keratin 17)
- KRT6B (keratin 6B)
- KRT7 (keratin 7)
- LITAF (lipopolysaccharide induced TNF factor)
- MET (MET proto-oncogene, receptor tyrosine kinase)
- MMP9 (matrix metallopeptidase 9)
- MOK (MOK protein kinase)
- MS4A1 (membrane spanning 4-domains A1)
- NQO1 (NAD(P)H quinone dehydrogenase 1)
- PTGDS (prostaglandin D2 synthase)
- RGS13 (regulator of G protein signaling 13)
- RPS6KA1 (ribosomal protein S6 kinase A1)
- SMURF2 (SMAD specific E3 ubiquitin protein ligase 2)
- SQSTM1 (sequestosome 1)
- STAP1 (signal transducing adaptor family member 1)
- TCN1 (transcobalamin 1)
- TFAP2B (transcription factor AP-2 beta)
- TFPI2 (tissue factor pathway inhibitor 2)
- TGFBR2 (transforming growth factor beta receptor 2)
- VCAM1 (vascular cell adhesion molecule 1)
